# CRCGN009_HEPG2_24H:I11

Organism: Homo sapiens
Source: Harmonizome dataset Carcinogenome Chemical Perturbation Carcinogenicity Signatures
Set type: small molecule perturbation
Association: gene-small molecule perturbation associations by differential expression of gene following small molecule perturbation
Measurement: gene expression by L1000 assay

(3r,4r,5r,13ar,13br)-4,5-dihydroxy-3,4,5-trimethyl-4,5,8,10,12,13,13a,13b-octahydro-2h-[1,6]dioxacycloundecino[2,3,4-gh]pyrrolizine-2,6(3h)-dione 1.33 um perturbation at 24 h in HEPG2 (Carcinogenome)

Increased expression (29):
- P4HTM (prolyl 4-hydroxylase, transmembrane)
- CBR3 (carbonyl reductase 3)
- CARMIL1 (capping protein regulator and myosin 1 linker 1)
- HDGFL3 (HDGF like 3)
- LYN (LYN proto-oncogene, Src family tyrosine kinase)
- MYLK (myosin light chain kinase)
- DIPK1A (divergent protein kinase domain 1A)
- ABHD6 (abhydrolase domain containing 6, acylglycerol lipase)
- PEX11A (peroxisomal biogenesis factor 11 alpha)
- PNKP (polynucleotide kinase 3'-phosphatase)
- PHKA1 (phosphorylase kinase regulatory subunit alpha 1)
- KLHL9 (kelch like family member 9)
- CCL2 (C-C motif chemokine ligand 2)
- CYCS (cytochrome c, somatic)
- RFNG (RFNG O-fucosylpeptide 3-beta-N-acetylglucosaminyltransferase)
- SFTPB (surfactant protein B)
- BACE2 (beta-secretase 2)
- CISD1 (CDGSH iron sulfur domain 1)
- BTK (Bruton tyrosine kinase)
- POLE2 (DNA polymerase epsilon 2, accessory subunit)
- NR3C1 (nuclear receptor subfamily 3 group C member 1)
- SUOX (sulfite oxidase)
- NOL3 (nucleolar protein 3)
- TRIM13 (tripartite motif containing 13)
- OXSM (3-oxoacyl-ACP synthase, mitochondrial)
- POLG2 (DNA polymerase gamma 2, accessory subunit)
- GATA2 (GATA binding protein 2)
- LMAN2L (lectin, mannose binding 2 like)
- SLC37A4 (solute carrier family 37 member 4)

Decreased expression (27):
- ST6GALNAC2 (ST6 N-acetylgalactosaminide alpha-2,6-sialyltransferase 2)
- PCNA (proliferating cell nuclear antigen)
- TLR4 (toll like receptor 4)
- CCNB2 (cyclin B2)
- RPS4Y1 (ribosomal protein S4 Y-linked 1)
- RNF167 (ring finger protein 167)
- LDHD (lactate dehydrogenase D)
- CPSF4 (cleavage and polyadenylation specific factor 4)
- NRIP1 (nuclear receptor interacting protein 1)
- PPP2R5E (protein phosphatase 2 regulatory subunit B'epsilon)
- MRPS16 (mitochondrial ribosomal protein S16)
- SUPV3L1 (Suv3 like RNA helicase)
- TLE1 (TLE family member 1, transcriptional corepressor)
- PEG10 (paternally expressed 10)
- HERPUD1 (homocysteine inducible ER protein with ubiquitin like domain 1)
- SLC7A5 (solute carrier family 7 member 5)
- STX4 (syntaxin 4)
- MAPK13 (mitogen-activated protein kinase 13)
- VDAC1 (voltage dependent anion channel 1)
- LOC124907782 (dual specificity protein phosphatase 22)
- IARS2 (isoleucyl-tRNA synthetase 2, mitochondrial)
- CASP7 (caspase 7)
- NT5DC2 (5'-nucleotidase domain containing 2)
- FBXO7 (F-box protein 7)
- GID4 (GID complex subunit 4 homolog)
- HMG20B (high mobility group 20B)
- TREX2 (three prime repair exonuclease 2)
